Gene list: Pridinol
Species: Homo sapiens
Database: Enrichr library LINCS L1000 Chem Pert Consensus Sigs
Set type: genes differentially expressed after treatment with a drug or compound
Resource: https://maayanlab.cloud/sigcom-lincs/#/Download

Up-regulated or higher (247):
ABCF1, ACO2, ADAR, ADARB1, ADCY1, ADD1, AFF1, AHNAK, AHNAK2, AMMECR1, AMOTL2, ANP32E, AP2A2, AP3D1, APLP2, APOL1, APPBP2, AQP1, ARHGAP1, ARID1A, ATP1A1, ATP6AP1, AZU1, BAG6, CAPN2,
CASC3, CBS, CBX1, CBX5, CCL5, CCND3, CDC25B, CDH1, CDK2, CELSR1, CELSR2, CERS2, CFB, CHD7, CIZ1, CKAP5, CLIC3, CLSTN1, CLTB, CLTC, CNDP2, COBLL1, COG4, COL18A1, COL1A1,
COL1A2, COL3A1, COL5A1, COL5A2, COL6A1, COL6A2, CYFIP1, DBN1, DCTD, DPP3, DPYSL3, DYNC1H1, ECPAS, EEF2, EFCAB14, EHD3, EHMT2, EIF4B, EIF4G1, EIF4H, ESYT1, FAM20B, FBLN1, FHOD3, FLNA,
FLOT1, FNBP1, FOCAD, FOLR1, FOSB, FSTL1, FUS, GALNT10, GBP2, GCN1, GDF15, GLG1, GOLGA3, GPC1, GPR107, GREB1, GRIA2, GZMB, HBB, HDLBP, HK1, HLA-B, HLA-C, HNRNPM, HNRNPU,
HOMER2, HSP90AB1, HSP90B1, HSPA4, HSPB1, HSPB8, HSPG2, HTATSF1, HUWE1, ICMT, IDO1, IGF2R, IGFBP2, IGFBP5, IGFBP6, INPPL1, IQGAP1, ITGB5, ITPR3, JAK1, KANK1, KDM1A, KIF13B, KLK10, KLK11,
KRT18, LAMB1, LAMP1, LAMP3, LARP1, LASP1, LDLRAP1, LDOC1, LGR5, LMNB2, LTA4H, MACF1, MAD1L1, MAP3K4, MAP4K4, MBTPS1, MED24, MLEC, MPRIP, MRC2, MUC16, MXRA5, MYH9, MYOF, NASP,
NCOR2, NELL2, NMT1, NOTCH2, OBSL1, OLFML3, PARP1, PDS5A, PER3, PEX6, PGD, PHKB, PITRM1, PKM, PLOD3, PLXNB2, PLXND1, PPL, PRAME, PRKDC, PRPF8, PRRC2B, PRRC2C, PSIP1, PTBP1,
PTCH1, PXDN, PXN, RBM10, RBM6, RCN1, RERE, RRBP1, RRP1B, RTN3, S100A8, S100A9, SCRN1, SEC14L1, SEC16A, SELENBP1, SERPING1, SERPINH1, SETD1B, SF1, SF3B2, SH3BP4, SIDT2, SLAMF1, SLC38A10,
SLC7A1, SLC7A5, SLPI, SMARCA2, SMPD1, SORL1, SOX17, SPTAN1, SRRM2, SSRP1, STEAP3, SUN2, TAPBP, TATDN2, TBC1D4, TFF3, TGM2, TIMELESS, TMBIM6, TMEM109, TNC, TNS3, TPP1, TPR, TRAM2,
TRIM28, TRIM44, TRIP12, TRIP6, TTC3, TUG1, UBA1, UBR4, UCP2, VCL, VCP, VIM, VOPP1, WNK1, WT1, WWC3, XBP1, YKT6, YLPM1, ZC3HAV1, ZNF318, ZNF638

Down-regulated or lower (240):
MRPL13, ZBTB35, MAD2L1, TMEM126B, TFAM, SMURF2, FCGBP, TCEAL9, CCNC, GTF2A2, HEY1, CNIH4, PPP2R3C, HPRT1, RNF128, IL1B, GTF2H3, G0S2, WTAP, NDUFS4, TGIF1, MRPS28, ITGAE, MTMR6, SAMD4A,
CCNA2, CHPT1, LYRM4, ZNHIT3, NDUFB5, MTERF3, ARL4A, MTF2, GABARAPL2, PEG10, CCL20, PYROXD1, CHIC2, SDHD, PHKA1, TIMM9, SC5D, SPINK1, DUSP11, NUP54, APOC2, MOB4, HNMT, ETNK1, KLHL24,
DKK1, TRAM1, RCN2, CAPZA2, ARL5A, PDCD10, EIF1B, CENPU, CLEC7A, MUC2, EVI2A, SCG5, EMP2, MED21, NSL1, MT1E, HHEX, FASTKD3, ORC4, PDP1, MRPL57, LYPLA1, GMNN, CTTN, SLC25A32,
GPN3, MED28, TMEM50B, S100P, WASL, FZD6, FKBP14, EIF1AX, MYC, CRIPT, AP1AR, CXCL2, FABP5, TXNDC9, GATC, SMPDL3A, LAMTOR5, MXI1, LYRM2, RGS1, ZNF226, LST1, PLA2G4A, C1D, TMEM70,
CIAO2B, NDUFB7, NDUFAB1, DMAC2L, CCNG2, CD58, CRBN, BET1, PTRH2, NXT1, DYRK4, RAB8B, DNAJB9, CKS2, CSRP2, CHMP5, RAD1, RMDN1, CORO1C, COMMD8, SELENOT, TIGAR, CAMK2N1, GLOD4, TMEM38B,
SAR1B, SEC23A, NRN1, TMEM14A, RBP1, NIP7, MT1G, CMC2, CLDND1, TPRKB, KRAS, SOD2, MAGT1, ANAPC10, SNRPG, EFNA1, LAMTOR3, ATF1, ENY2, MPC2, GTPBP8, TSPAN6, CD52, PNO1, RSL24D1,
PHLDA1, ALG5, WASHC3, IDI1, TIMM17A, F3, LY96, TMEM14B, CXCL13, RNF139, PDLIM3, TIMP3, FAM162A, TCEAL1, TM2D1, ARHGDIB, MRPL35, SNAI2, RXYLT1, CSTA, VEGFA, ZNF277, SPTSSA, MYCBP, POLR2K,
FIS1, CXCL8, AGPAT5, OSER1, CFAP20, RPA3, CDKN3, ZNF91, NR1D2, PLGRKT, MAGEH1, CNIH1, AKIRIN1, DNAJC15, ARL1, BAALC, ARMC1, PTGS2, HOPX, TFB2M, PCLAF, COX7B, KLF9, HSPA14, HOXA10,
NDUFA9, DCK, OAT, RAB31, GGH, ZC2HC1A, COMMD10, CGRRF1, RHOB, PTS, ATP6V1G1, ITGB3BP, PSMA6, RPL26L1, NPIPB3, IFNGR1, BIRC3, AHR, NRAS, UQCR11, PDZD2, ZNF652, POLR1D, MRPL42, MPC1,
GOLT1B, MXRA7, TANK, CD55, ARPP19, RARRES1, SGCE, UGCG, GLUL, MRPS33, RBM3, MSR1, DHRS2, IMPA1, AP3S1
